# LJP009 A549 24H-ON-01910-0.37

Organism: Homo sapiens
Source: Enrichr library LINCS L1000 Chem Pert
Set type: genes differentially expressed after treatment with a drug or compound
Resource: https://clue.io/

Up-regulated or higher (33):
ANPEP, ANXA3, CCL20, CCN1, CRISP3, CXCL3, DES, EFEMP1, FOSL1, GADD45A, H1-2, H2AC8, H2BC12, H2BC12L, H2BC5, H2BC6, H3C10, IL13RA2, MAP4K4, MECOM, MEIS1, MT1F, MT1H, MT1HL1, PLK1,
PTGS1, RND3, S100A2, SFN, SLC26A2, SMTN, SOD2, TLE1

Down-regulated or lower (28):
NUSAP1, PDGFRL, RAP1GAP, UBE2C, LAMP5, SYNE2, METRN, AKR1C1, DMAC2L, TOPBP1, FGG, TF, DCN, SLC25A6, UGT2B28, COL3A1, CDK1, RAB31, VDAC1, TFAP2A, CITED1, THBS2, CRIP1, CADM1, TOP2A,
ETV1, NET1, UBE2A
